LJP005 A375 24H-PF-477736-0.37
Homo sapiens, Enrichr library LINCS L1000 Chem Pert

Set type: genes differentially expressed after treatment with a drug or compound
Resource: https://clue.io/

Up-regulated or higher (88):
- IFRD1 (interferon related developmental regulator 1)
- TNFRSF10B (TNF receptor superfamily member 10b)
- ABHD4 (abhydrolase domain containing 4, N-acyl phospholipase B)
- CTH (cystathionine gamma-lyase)
- PCK2 (phosphoenolpyruvate carboxykinase 2, mitochondrial)
- WIF1 (Wnt inhibitory factor 1)
- SNAI2 (snail family transcriptional repressor 2)
- H2AC6 (H2A clustered histone 6)
- IGFBP5 (insulin like growth factor binding protein 5)
- CDKN1A (cyclin dependent kinase inhibitor 1A)
- SOX9 (SRY-box transcription factor 9)
- H2BC12L (H2B clustered histone 12 like)
- ADH1B (alcohol dehydrogenase 1B (class I), beta polypeptide)
- CARS1 (cysteinyl-tRNA synthetase 1)
- CCNB1IP1 (cyclin B1 interacting protein 1)
- ADM (adrenomedullin)
- MTSS1 (MTSS I-BAR domain containing 1)
- PSAT1 (phosphoserine aminotransferase 1)
- EMP1 (epithelial membrane protein 1)
- CD55 (CD55 molecule (Cromer blood group))
- GDF15 (growth differentiation factor 15)
- RBM34 (RNA binding motif protein 34)
- ETS2 (ETS proto-oncogene 2, transcription factor)
- CHAC1 (ChaC glutathione specific gamma-glutamylcyclotransferase 1)
- STC2 (stanniocalcin 2)
- SERPINB5 (serpin family B member 5)
- PMAIP1 (phorbol-12-myristate-13-acetate-induced protein 1)
- PSPH (phosphoserine phosphatase)
- HMGCS2 (3-hydroxy-3-methylglutaryl-CoA synthase 2)
- MAFF (MAF bZIP transcription factor F)
- RSL1D1 (ribosomal L1 domain containing 1)
- PYCR1 (pyrroline-5-carboxylate reductase 1)
- CEBPG (CCAAT enhancer binding protein gamma)
- RUNX1T1 (RUNX1 partner transcriptional co-repressor 1)
- AKAP1 (A-kinase anchoring protein 1)
- H1-2 (H1.2 linker histone, cluster member)
- SLC38A1 (solute carrier family 38 member 1)
- GOT1 (glutamic-oxaloacetic transaminase 1)
- SLC7A11 (solute carrier family 7 member 11)
- AOPEP (aminopeptidase O (putative))
- GEM (GTP binding protein overexpressed in skeletal muscle)
- VEGFA (vascular endothelial growth factor A)
- DYRK3 (dual specificity tyrosine phosphorylation regulated kinase 3)
- ATF3 (activating transcription factor 3)
- HBEGF (heparin binding EGF like growth factor)
- RELB (RELB proto-oncogene, NF-kB subunit)
- VLDLR (very low density lipoprotein receptor)
- ACTG2 (actin gamma 2, smooth muscle)
- RND3 (Rho family GTPase 3)
- NUPR1 (nuclear protein 1, transcriptional regulator)
- ASNS (asparagine synthetase (glutamine-hydrolyzing))
- ATF4 (activating transcription factor 4)
- CLGN (calmegin)
- EPRS1 (glutamyl-prolyl-tRNA synthetase 1)
- FDXR (ferredoxin reductase)
- SLC3A2 (solute carrier family 3 member 2)
- FHL1 (four and a half LIM domains 1)
- MARS1 (methionyl-tRNA synthetase 1)
- CA2 (carbonic anhydrase 2)
- TFPI2 (tissue factor pathway inhibitor 2)
- H2BC12 (H2B clustered histone 12)
- SLC7A1 (solute carrier family 7 member 1)
- PCDH9 (protocadherin 9)
- H2BC5 (H2B clustered histone 5)
- FHL2 (four and a half LIM domains 2)
- TSPAN7 (tetraspanin 7)
- DDB2 (damage specific DNA binding protein 2)
- GADD45A (growth arrest and DNA damage inducible alpha)
- EGR1 (early growth response 1)
- LEFTY1 (left-right determination factor 1)
- ID4 (inhibitor of DNA binding 4)
- G0S2 (G0/G1 switch 2)
- BTG2 (BTG anti-proliferation factor 2)
- PTN (pleiotrophin)
- EGFR (epidermal growth factor receptor)
- CHI3L1 (chitinase 3 like 1)
- CEBPB (CCAAT enhancer binding protein beta)
- SDC1 (syndecan 1)
- NCOA3 (nuclear receptor coactivator 3)
- SLPI (secretory leukocyte peptidase inhibitor)
- CD200 (CD200 molecule)
- SESN1 (sestrin 1)
- FRZB (frizzled related protein)
- IER5 (immediate early response 5)
- DDIT3 (DNA damage inducible transcript 3)
- FAS (Fas cell surface death receptor)
- JUN (Jun proto-oncogene, AP-1 transcription factor subunit)
- XBP1 (X-box binding protein 1)

Down-regulated or lower (66):
IFITM2, KLK6, IFITM1, JADE2, COL1A1, SORL1, COL3A1, SFTPB, IFITM3, CXCL6, TUBB, SLC16A3, MGP, CXCL1, LGALS3BP, ALDOC, PDGFC, CDH3, GOLM1, GATA3, ALDH1A3, QDPR, TBC1D4, SKP1, TNC,
S100A2, SPARC, MAP7, CFB, RARRES1, CPB1, PON2, SLC44A4, NR2F2, MT2A, PLAAT4, RRM2, S100A7, HSPA8, KCTD12, COL1A2, HOXB2, BST2, FSTL1, HOPX, RBM3, RAMP1, PGK1, SLC6A8, MT1X,
ANPEP, SEMA3C, ERBB3, SFN, STK10, VCAN, CD320, SLC5A3, IGFBP7, MT1E, POSTN, LDOC1, CXCL8, OAT, PRDX2, TYRP1
